Organism: Rattus norvegicus
Source: Enrichr library DrugMatrix
Set type: genes differentially expressed in rat or human cells and tissues after a compound
Resource: https://ntp.niehs.nih.gov/drugmatrix/

Up-regulated or higher (322):
Aadat, Abhd14a, Acox1, Acss2, Acta2, Acyp1, Adora3, Adrm1, Ak4, Akr7a3, Alb, Aldh6a1, Amacr, Ammecr1l, Ankrd13c, Anp32e, Ap3m1, Apoa1, Arf4, Arhgap27, Arid2, Arl2bp, Arl6ip5, Arl8b, Atp1a3,
Atp5f1a, Atp5f1c, Atp5pb, Atp6ap2, Atp6v1h, Baat, Barhl1, Bkgd, Bri3, Bzw1, C10h5orf15, C1qbp, Calb1, Canx, Ccni, Cd63, Cd74, Cdc50a, Cdo1, Ces1c, Cfl1, Chchd4, Chpt1, Chst10, Cldn7,
Cldnd1, Clic4, Clp1, Clta, Cltc, Cltrn, Cnn3, Cpq, Cth, Ctsh, Ctsl, Cubn, Cxcl12, Cyb5a, Cyp1a1, Dazap1, Derl1, Dhtkd1, Dio1, Dlat, Dlg1, Dnaja2, Dnttip2, Dpp4, Dpp7,
Dstn, Dus1l, Dusp2, Dync1i2, Echdc2, Egf, Eif2s2, Emc3, Enpep, Ephx2, Eps8, Ergic1, Etnk1, Fabp1, Fah, Fam120a, Fam20c, Farsb, Fbl, Fbxo22, Fcgrt, Fkbp5, Fmo1, Fmo3, Fth1,
G3bp2, Gatad1, Gbe1, Gclc, Gclm, Ggh, Ghdc, Glb1, Glod5, Glul, Gpha2, Gpm6a, Gpx3, Gsta2, Hdac6, Herpud1, HIAT1, Hibadh, Hif1a, Hmgb1, Hnmt, Hnrnpa1, Hnrnpf, Hnrnpk, Hp,
Hrg, Hsbp1, Hspa5, Hspa8, Ibsp, Id1, Ifrd1, Immt, Inhbe, Ipmk, Irak2, Irf7, Itgb1, Itm2c, Itprid2, Ivd, Ivns1abp, Kcna2, Kdelr1, Kdelr2, Kiaa1191, Kl, Klf9, Pnp, Krcc1,
Lage3, Ldhb, Lgals8, LOC103690178, LOC690109, Lrpap1, Lypla2, Manf, Mapk6, Mapk8ip1, Mcl1, Mdh2, Me1, Memo1, Mettl3, Mgat3, Mgp, Mgst1, Mmp2, Mmp9, Mrfap1, Mrpl28, Mrps5, Mrps7, Myo9a,
Nat8f3, Ncbp1, Ndel1, Ndfip1, Ndufb11, Ndufs6, Nfe2l2, Nherf1, Nifk, Nnt, Nptn, Nptxr, Nr0b2, Nr1d2, Nudt4, Olr1, Osgin1, Ovca2, P4hb, Pabir1, Paics, Palm2akap2, Pcbp1, Pck1, Pdk2,
Pecr, Perp, Pfdn2, Pgam1, Pgap6, Pgcka1, Pgk1, Picalm, Plekhb2, Plod2, Plpbp, Pon2, Popdc2, Ppm1b, Ppp1r1b, Ppp1r36, Ppp2ca, Ppp2cb, Ppp6c, Prdx1, Prkar1a, Psenen, Psma2, Psma6, Psmb4,
Psmc5, Ptgds, Pttg1ip, Purb, Pxmp2, Pyroxd2, Rab11b, Rab21, Rab5if, Rab6a, Rad23b, Ran, Rdh16, Rfk, RGD1565157, RGD1565889, Rhoa, Rida, Rita1, Rnf181, Rnf19a, Rpl6, Rps10, Rps17, Rps3a,
Rps7-ps20, Rps8, Rrp7a, RT1-DMb, Rtl8a, S100b, Sap30bp, Sccpdh, Scn4a, Sdf2l1, Sdhd, Sec11a, Secisbp2l, Selenof, Selenoh, Selenop, Sephs1, Sephs2, Serpina3c, Sgta, Slc25a10, Slc25a3, Slc30a9, Slc37a4, Slc38a2,
Slc38a3, Slc3a1, Slc3a2, Slc7a12, Slc7a7, Slco1a1, Smad5, Smndc1, Snn, Snw1, Snx3, Sox18, Spp2, Stard7, Stx7, Sub1, Suclg1, Sult1c2a, Sypl1, Tacr1, Tceal8, Tdrd7, Tfrc, Timm23, Tln2,
Tmbim6, Tmed10, Tmed2, Tmem183a, Tmem252, Tollip, Tomm20, Tpt1, Tsc22d3, Txndc12, Ube2r2, UGT1A6, Umod, Upb1, Uqcrh, Usf2, Uso1, Vps51, Wdr12, Wsb2, Xylb, Zfx

Down-regulated or lower (278):
Ndufb10, Col6a1, Folr1, Pitpnb, Acaa1b, Nedd4, Rps19, Marcks, Iah1, Ncoa1, Osbpl9, Grhpr, Dao, Hand1, Comt, Scnm1, Gstt3, Stmp1, Ddx1, Lrp2, Ccdc12, Fahd1, Dnajc15, Bnip3l, Coprs,
Grpel1, Rbp1, Dst, Khk, Csde1, Rbm8a, Glmp, Cdhr5, Cpt1a, Slc17a5, Txn1, Col4a5, Mcee, Espn, Bola1, Tns1, Ndrg1, Atp5mc3, Micos10, Tagln2, Mbd3, Kank1, Zeb1, Atrnl1, C5h1orf210,
Acy1, Cpeb4, Sert1, Acot9, Fbln5, Ndufb5, Dusp7, Prodh2, Sptbn1, Eef2, Cnppd1, Ndufs2, Tmem97, Cbs, Mecom, Ren, Srsf5, Hao2, Dnpep, Atp5po, Galnt11, Abhd14b, Fbxw5, Gda, Cox19,
Nsmaf, Rab11a, Bckdhb, Rpl10a, Rab17, Anapc11, Mtarc2, Capn1, Marchf6, Anxa5, Sumo3, Inmt, Hadh, Lamp1, Tgm2, Mrps25, Apcs, Igfbp3, Ctdsp1, Ubr4, Tbce, Prph, Psph, Furin, C1h11orf58,
Fcf1, Zfp219, Tubb4b, Acadvl, Fbxw11, Gstp1, Alas2, Tbca, Dcxr, Plcg1, Fxyd2, Myh9, Sar1b, Slc22a18, Npc2, Cyp2e1, Pts, Bmal1, Abhd17c, Ndufa5, Pkig, Slc29a3, Rnaset2, C18h18orf32, Atp5mc1,
Atp6v1a, G0s2, Trim35, Mrps33, Col6a3, Nid2, RGD1561181, Cx3cl1, Ndufb8, Mrps23, Kifc1, Cxxc5, Tprg1l, Kgd4, Tmem14c, Rhoc, Cox7a2l, Ypel3, Akr1a1, Pfdn1, Hectd1, Nrep, Gatm, Sft2d1, Sdhb,
Calml4, Rps6, Rpl12, Hspe1, Gchfr, Cops4, Selenbp1, Bsg, Sparc, Tmem256, Cndp1, Ccdc47, Wfdc2, Dusp11, Tst, Agxt2, Slc22a2, Tff3, Txnip, Pfdn5, Coro1b, Sod1, Esd, Efr3a, Ak3,
Hbs1l, Mrpl16, Erp29, Ppif, Tmem80, Krt7, LOC682217, Dram2, Prdx2, Trappc1, Ldhd, Slc16a1, Stmn1, Sf3b2, St3gal6, Tln1, Cox7b, Atp1b1, Psmc1, Mrpl30, Dmac1, Mat2b, Atp6v1c1, Mrps16, Cela1,
Ldhal1, Acsl4, Samm50, Fuom, Psma4, Msrb1, RGD1564906, Tsc22d1, Tarbp2, Tsc22d4, Plpp3, Copb2, Anapc2, Pnrc1, Sat2, Coa5, Tpcn1, Tagln, Hsd11b2, Rarres2, Cisd1, Rin2, Igfbp5, Haao, Son,
Clybl, Thnsl2, Rab29, Manba, Rbpms2, G6pc1, Wbp2, Clk4, Rpl10, Pbld1, Rps15, Gsta3, Mrps24, Mrpl53, Pah, Epcam, Zfp36l1, Cotl1, Anxa1, Ugdh, Ubl4a, Ddc, Rps11, H1f0, Acsm2,
Taldo1, Fmc1, Flna, Msl2, Ints14, Psmb3, Ahcy, Tspan3, Igsf11, Fahd2a, Cycs, Papss1, Slc6a18, Nit1, Fn3k, Cmbl, Aifm1, Atp5f1d, Tcp1, Mpc1, Apoe, Isyna1, Gadd45a, Rpl23, Rpl39,
Mesd, Odc1, Idh3g

Gene list: Pravastatin-1200 mg/kg in Corn Oil-Rat-Kidney-1d
